Effect Er-464195-01 Gene Intestine GSE109728 1
Mus musculus, Enrichr library RNAseq Automatic GEO Signatures Mouse

Study: GSE109728
Set type: genes differentially expressed between conditions of a GEO RNA-seq study

Up-regulated or higher (250):
1810049J17Rik, Abcb1a, Abcc3, Abhd2, Actn1, Adamts8, Ahcyl, Aldh1b1, Aldh2, Anxa11, Ap2a1, App, Aqp8, Arrdc3, Atp1a1, Atp1b1, Bag6, Bcas1, Bhlhe41, Ca2, Cacna1h, Cant1, Cbr1, Ccdc85b, Cda,
Cdc50b, Cdh1, Cited2, Cldn3, Clec2e, Cln6, Clstn1, Cmip, Cnn1, Cnot12, Col4a1, Col4a2, Col6a1, Cox10, Cox7a2, Cox7b, Cpt1a, Creb3l3, Csad, Csrp1, Cyp4f16, D630039A03Rik, Dbp, Des, Dhrsx,
Dnajb12, Dsp, Dync1h1, Edn1, Eef2, Eif4b, Eif4ebp2, Enho, Eno3, Hlf, Epcam, Etfb, Evpl, F8a, Fam110c, Fam13a, Fbp2, Fcgbp, Fkbp5, Flnc, Fn1, Foxk1, Fut4, Fzd5, Gas6,
Gfus, Gja1, Gm10275, Gm13341, Gm13841, Gm15772, Gm7536, Gm7816, Gm8210, Gm9843, Gna11, Gne, Golph3l, Gstp2, H3f3a, Hadh, Hadha, Herpud1, Hgs, Hint2, Hmga1, Hmgcs2, Hnf4a, Hpdl, Hspb7,
Hspg2, Igf2r, Igsf3, Ildr1, Irf2bp2, Irs2, Itgb4, Bri3, Itpr3, Jup, Kbtbd7, Rbp2, Keap1, Klc4, Klf5, Klf9, Lama5, Lamb3, Lima1, Lmnb2, Lrig3, Lrp1, Lrp4, Lrrc47, Lyzl4,
Mcrs1, Mgst3, Mical2, Mknk2, Mmp15, Mnmip1, Mospd3, Mpst, Mrpl12, Mrpl47, mt-Nd3, Mul1, Myl6, Myo1a, Ndufa6, Ndufb4c, Ndufc2, Nfe2l1, Nhsl3, Niban2, Nr1d1, Nr1d2, Nrde2, Optc, Os9,
Pabpc1, Pcbp2, Pcdh1, Pde6a, Pde9a, Pebp1, Pex16, Pex6, Pgap3, Pigo, Pkp1, Pla2g2f, Plec, Plekhh1, Plin2, Pofut1, Polr2a, Ppp1cb, Ppp1r1b, Ppp2r3d, Prkcsh, Prpf8, Rack1, Ramac, Rasd2,
Rnf44, Rpl10a, Rpl13, Rpl13a, Rpl15, Rpl18, Rpl18a, Rpl26, Rpl27-ps3, Rpl27a, Rpl31-ps8, Rpl34, Rpl35, Rpl35rt, Rpl36, Rpl39, Rpl41, Rpl7a, Rps14, Rps15, Rps18-ps5, Rps27a, Rps28, Rps4l, Rps5,
Rps7, Rps7-ps3, Rpsa, Sack1h, Sap30l, Scnn1a, Sf3b2, Sgta, Shc1, Slc25a34, Slc26a2, Slc36a1, Slc37a2, Smagp, Smpd3, Sorl1, Sox4, Spint1, Stard10, Sun2, Syt7, Tagln, Tceal9, Tef, Tent5b,
Tfcp2l1, Tle4, Tln1, Tmem102, Tmub2, Tns3, Tns4, Tnxb, Tpgs1, Uba52rt, Ubald2, Ubqln2, Ugdh, Unc5b, Upf1, Uqcr10, Vdr, Vipr1, Wdr81, Wdtc1, Xbp1, Zc3h7b, Zfp608, Zfp703, Sp2

Down-regulated or lower (250):
Ubp1, Unc13d, Clca3a1, Ttll3, Gm18256, Mrgprc2-ps, Acaca, Mmp12, Slc22a15, Tnfrsf10b, Map3k3, Gm8956, Gm14735, Pisd-ps2, Clk4, Bicd1, Clk1, Fer, Gm18294, Odad1, Gm44715, Spic, Gm4707, Zbtb8os, Zfc3h1,
Nlrp9b, Rbm4b, Ttc9c, Dock7, Kdm5d, Nfkbiz, Pot1b, Naa16, Gm42927, GM21962, Snrnp70, Gm37515, Pde4b, Mkln1, Fhip2a, Parp8, Gm2178, Rrm1, Atat1, Art2b, Pkib, Adam1a, Churc1, A330044P14RIK, Usp40,
Fus, Klhl20, Slc6a20b, Mdga2, Mtmr7, Dpm1, Arl5c, Mlxipl, Bmal1, 2610005L07Rik, Gm6263, Dhtkd1, Grk1, Upf3b, 9130230L23Rik, Gm43960, 5730596B20Rik, Extl1, RP24-345M16.5, Cspp1, Gm17131, Il18bp, Synb, Sltm, Mbtps2,
Gm6480, Senp7, Ccnt1, GM21897, Kcnh7, Zfp329, Chek2, Uspl1, Rasl11a, Cfap54, Khdrbs2, Gm13722, Chka, Tmem245, BC026585, Tcte2, Gm11960, Herc3, Tet2, Hsf2, Atg16l1, Fubp1, Cchcr1, GM13225, Apold1,
A130010J15Rik, GM10203, Iqcb1, Psg16, Phykpl, Ncbp3, Zdhhc21, Eml5, 1700028B04Rik, Cdip1, Skint8, Alkbh1, AC182748.2, Tmcc1, Brwd1, Sdccag8, Glipr1, Mroh3, Gm14391, Cntrl, Mdm4, Acad9, Gm42669, Gm17132, Ccnl1,
Drc1, Dynlt1c, Mterf3, Rab4b, Gm43213, Cd300a, Leng8, Lyset, Ighv1-43, Tmem72, Amn1, Zmym1, Gm42857, Kyat3, Ccdc137, Pign, Ccnl2, Spaca6, Snhg11, Mapk8ip3, Ikbkb, Rsrp1, Gm43498, Nvl, Eif3j1,
Or51ab3, Dpp10, Rufy3, Brca2, GM10491, Cyb5r4, RP24-345M16.6, Adat1, Gm37601, Gm20696, Slc25a37, Setd4, Megf11, Gm21244, Lrrtm2, Gm21092, Dtnb, Gm6483, Gm45105, 6820431F20Rik, Senp1, Gm42785, Pde6g, Has3, Ighv1-67,
St7l, Lifr, Dmtf1, Ica1l, Npas2, Gm12879, Gm29666, Serpinc1, Fbxw2, Zbed6, Cpne5, Rint1, GM11032, Lypd1, Rab34, Gm44845, Uchl5, Zfp451, Arid4b, Cpa6, Cul4a, Spr-ps1, Nom1, Gm38356, Gm16523,
Ilkap, Trim12a, Hpgds, Insyn2a, Cdc50c, A830018L16Rik, 4933427I04Rik, Cenpc1, Kif24, Slbp, Gm21769, Ly6h, Zmym5, Gga3, Git2, GM10025, Fgd4, Dennd2a, Zfp488, Ssbp2, Nlrp12, 2310057M21Rik, Gm13543, Grk4, Mamdc4,
Timeless, Fnbp4, Gm15666, Snapc3, GM10160, Gm14226, GM17420, Hsd3b2, Acer3, Traf2, Gm6211, Krit1, Il17f, Dcph1, Gm45038, Tango2, Hexd, Prrt1, Vmn1r58, Tnfrsf22, Errfi1, Tk1, Bmal2, Ift80, Eri2
